Organism: Homo sapiens
Source: Harmonizome dataset GEO Signatures of Differentially Expressed Genes for Gene Perturbations
Set type: gene perturbation
Association: gene-gene associations by differential expression of gene A following perturbation of gene B
Measurement: gene expression by microarray

Increased expression (203):
ABCF1, ABLIM3, ADAMTS14, ADAMTSL2, AGXT2, AK9, ALDH8A1, ALDOAP2, ALMS1P1, ANKRD45, ANKRD54, APP, ATP11A-AS1, ATXN10, BFSP1, BPIFB6, BRCA2, BUB1B, C1QC, CALHM3, CCDC43, CCNA1, CDC14C, CDHR5, CHRM1,
CIAO1, CNTN3, COPRS, CPNE3, CTB-174D11.1, CYSLTR2, DBNL, DCAF7, DHDDS, DIRAS1, DNAJC27-AS1, DPPA5, DQX1, DUOXA2, EHBP1L1, ENO2, EP400P1, FAM47C, FER1L6-AS1, FTO, GLG1, GNAO1, GOT1L1, GPR37, GRAP2,
GUCA1C, GZMB, H2AC8, H2AZ2, H2BC4, HBBP1, HECW1-IT1, HOXB9, HSPA1A, IDH3B, IL20, IL32, IL9, INSC, ITGA2, KCNV2, KLF4, KRABD5, KRT6A, LCP1, LEFTY2, LEP, LIMD2, LINC00563, LINC00592,
LINC00632, LINC00838, LINC00844, LINC01087, LINC01365, LMTK2, LOC100127886, LOC100128727, LOC100129648, LOC100132025, LOC100505716, LOC100507281, LOC101927292, LOC101927616, LOC101928283, LOC101928894, LOC101929486, LOC101929631, LOC101929662, LOC148413, LOC283682, LOC284933, LOC285000, LOC286087, LOC340017,
LOC400748, LOC440704, LTA, LYSMD2, MAPK14, MATR3, MBD4, MED14, METRNL, MGAT4D, MMP9, MNAT1, MRLN, MSC, MUC3A, MYH1, MZT2A, NAB1, NADK, NBAS, NBAT1, NCAPG2, NDUFB5, NIPBL, NLRP2,
NOAZFP, NPY1R, NTRK1, NUBP1, OOSP2, OXLD1, PCYT2, PDE1B, PDS5A, PHF23, PI3, PIGT, PIP, PLCD3, POLR1A, POTED, PPP1R14B, PSMD4, PTCD2, PWWP3B, RAB28, RAB8A, RABGAP1, RBFADN, RBM22,
RNF128, RNF207, RPAP3, RTF1, SAFB2, SDHD, SERPINB2, SERTAD4BP, SH3GL2, SLC23A1, SLC25A26, SMTN, SNX21, SOAT1, SOHLH2, SOX1-OT, SP3P, SPART-AS1, SPRY4, STIP1, SYT16, SYTL5, TAF6, TBR1, TIMM44,
TMEM200A, TNFRSF9, TRABD, TRAPPC5, TRBV10-2, TRBV7-8, TRIM64EP, TRIT1, TSPYL5, TTC14, TTTY2, UBA3, UBE3D, UBN1, WFDC13, WFDC3, XAF1, XPO6, YY1AP1, ZCCHC17, ZCWPW2, ZIC3, ZNF157, ZNF174, ZNF35,
ZNF705G, ZNF764, ZP1

Decreased expression (254):
SNHG6, BSN, BMP5, LOXL4, MDH2, NUDCD1, TTC6, FUBP1, ULK4, SYNPR, PSME3IP1, ZFP2, WBP11, MLXIPL, USP34, CLIC5, GPC5, BRMS1, GLRA3, CTNNBL1, CBL, ZNF260, RPL10L, IL3, NTN4,
WRN, TSBP1, PSG6, PSG7, TRIM56, LOC401220, CAD, NRBF2, SPHKAP, UVSSA, STAT1, COL15A1, RAD21L1, CCDC71, PIK3CA, MGC2889, LOC100131180, CYP8B1, CPT1C, LINC00710, UPF3B, CNTRL, CYP4X1, PPP4R3C, NUP210L,
MGAT5B, GREP1, KIAA1210, LINC00487, ZNF521, FGF14-IT1, SPOCK1, ESYT2, KRT9, COG7, USP14, RSPO3, LINC00445, TYRO3, BIN2, ENHO, KRTAP4-1, JPH1, TREML1, ST7-OT4, RCSD1, CUX2, COLEC10, LINC00879, PHETA1,
SLC9A6, CASC11, ZNRF3, RABEP1, TENT4B, LINC01214, SERP1, PARP16, MUSTN1, SUN1, APOOL, SEMA3E, BCAR4, AQP7, CFH, GTF2E2, CSNK1A1P1, CDKN2B-AS1, PLEKHA5, PTCH2, LOC440602, MGC15885, FAHD1, MAGEC3, UGT1A,
UBTD1, CAMSAP2, SLC30A9, FLG, LOC284930, SUCNR1, CBR1, ZNF597, FCAMR, WDR93, CDH12, KHDC1L, SMURF1, RCHY1, HNRNPH3, PON3, GMIP, WFDC1, ATP2B1, PSMA3, LRRC41, CYP2J2, AKT1, SLC35E2A, NDUFV2,
LOC101927043, PYGL, CWF19L1, OLFM4, HSPB2, PLA2G4A, NRDC, PCBP1-AS1, SYT14, RDH12, MSTO1, SLC6A9, PCDHAC2, GLTPD2, METTL6, LOC101929718, PLA2G4F, SREBF1, FAM167B, DENND2C, MAGEA12, GCLM, CREB1, IFIT1, TNFRSF17,
PEG3-AS1, CPXM1, RNASE4, SCAF8, RPRML, GSPT2, PRODH, GPR52, S100G, MRGPRG-AS1, NARS1, PIM3, LCE1B, KCNJ1, LOC101926960, PTPN14, ARHGEF17, UQCRB, LOC613266, LINC01342, SNAI3, LOC100288798, COQ8B, TLL1, SGO2,
UBE2G2, CCL18, DLX4, LOC728073, PPP1R1B, STPG2, KCMF1, FRY, NANS, TEX14, LINC01144, BDH1, MCF2L2, H3C3, CISD3, CXADR, MAGEA3, FAM174B, OTX2, CNIH4, EARS2, NSD2, ADH1C, MYBPC1, LOC100132735,
ZDHHC9, HCRTR1, LOC101927450, KCNA5, SLC17A3, MRPS28, XGY2, HYAL1, SLC10A4, SCYL3, SERPINA7, UIMC1, IRAK1, LOC286370, NAPG, FLJ13773, RYK, WHAMMP2, GGT6, KLHDC10, CCAR1, TPH2, WDR86, TSPAN2, SIAH3,
KCNJ13, FCF1, LZTS1-AS1, NXNL1, ZBTB12, SIRPA, PLOD1, VPS26A, LRRIQ1, SOX30, IL12RB2, C1QTNF2, GALNT8, AKAP5, ZNF788P, ZNF816, NCAM2, DAAM2, PLAC8, DDIT4L, TAS2R1, FBXL17, SLC25A6, TFB1M, SIGLEC6,
ZNF355P, GSTA1, CACNA1G-AS1, ABHD13

Gene list: TNKS_INHIBITION_GDS5029_281_human_SW480 KRAS-mutant colorectal cancer cell line - 16hours
Study: GDS5029
Link: http://www.ncbi.nlm.nih.gov/geo/query/acc.cgi?acc=GDS5029
